Organism: Homo sapiens
Source: Harmonizome dataset LINCS L1000 CMAP Chemical Perturbation Consensus Signatures
Set type: small molecule perturbation
Association: gene-small molecule associations by differential expression of gene following small molecule perturbation
Measurement: gene expression by L1000 assay

Increased expression (204):
MSRA, ADGRA3, MCTP1, KRT38, CD163, ECT2, ADAT1, CEP170, GCFC2, DDX18, CHMP3, SPIN2A, UBA5, TGFA, MAN1A2, MMP8, ZNF12, MAPK10, RPIA, CLIC2, NPTX1, C1orf54, MAGI2, KRT33B, KRABD4,
TRIM44, GSAP, ABCC6, CBFB, STK32B, SLC27A2, CTSK, MSANTD2, MAK16, TXNRD3, MTPAP, TRIP13, PDE1A, PLBD1, ZKSCAN8, TMEM243, E2F6, SPRY2, VEGFA, GPN1, DEFA4, HOXA5, PLOD2, NEMF, PAXBP1,
STK39, THNSL2, FZD1, AP1AR, DCLRE1A, ERI2, BPI, DDX47, ARSB, SLC12A3, ELK3, ZWINT, ALDH8A1, AIMP1, CEACAM8, CPED1, THUMPD1, TCN2, LZTFL1, MCM9, ZMYM1, CA8, NUP42, RPL23AP32, SPARCL1,
KIF18B, CAMP, ETV1, CRTAM, EIPR1, CPQ, PUS7L, URB1, PSD3, PAPPA2, NAE1, DNAJC10, DCHS2, COQ7, PHF8, PIK3C3, GLB1L, HAT1, G3BP2, SNORA21, ROCK2, RAB11A, IMPACT, SSX2IP, CACNB2,
NRN1, CYP24A1, HGSNAT, PRDM10, ASPM, CUL5, SUB1, MTCL1, ANAPC13, IGF2BP3, AAK1, PRR14L, TAS2R4, PIK3IP1, DDAH1, SSX1, NUP54, AGR2, ZNHIT6, GAD1, SALL1, PBX1, ZBTB20, ENOSF1, AMD1,
CEP83, SERPINF1, WDFY3, SLC5A4, TNMD, DCP1A, F3, RPL6, PYROXD1, CYP4A11, UTP25, C1orf21, TLR1, DERL2, PDE4C, DENND1B, LOXL2, MMP9, S100A12, FAM204A, OR52A1, NPHS2, TRMT2B, SATB1, CEACAM6,
BRIX1, NFKB1, WEE1, ASB8, HOMER1, CHRDL1, NFE2L3, AGK, STX6, FBXO5, NCBP3, NEIL1, HHEX, RAD51AP1, DYNC1I1, NOC3L, CD63, PPFIA4, LRP2, TRAF1, RRM2, SHTN1, MARCHF1, CCNT2, ZNF518A,
TMEM268, DNTTIP2, SREK1, ACOX2, PUM3, KPNA6, PROZ, G6PC2, DIMT1, CST8, SETBP1, NAV2, NPL, CFAP74, LTF, RBM28, ENPEP, FGF2, CD209, RNASE1, MED17, TCEAL1, SNRPD1, NUBP1, SLA,
PHIP, RASA2, CCDC59, RNASE6

Decreased expression (266):
RABAC1, GNAI2, CCL27, PLPPR2, TMED9, CALM3, L1CAM, CDK5R2, PAFAH1B3, PCYOX1L, NPR1, PRMT2IP, BORCS6, FADS3, MAVS, MARK4, LMCD1, LRFN3, ARL4D, GCDH, GATA4, MAP4K2, ADISSP, ARMC7, TMEM160,
DOK4, PCDH1, CCNA1, RASSF7, TNNI3, DHCR24, CDC42EP4, MOSPD3, GIPC1, GLI3, NAPA, KIF1C, RPS6KB2, DKKL1, LAMTOR2, RRAS2, NSFL1C, ENTREP2, SST, JPT1, PCBP3, NFKBIL1, ILK, DNM2, FLNA,
ST6GALNAC4, AAMDC, ECH1, PNPLA6, APEH, CDKN2A, IK, EXTL3, UBE2S, IL9, ZFTRAF1, GRAP, GCAT, ASAP3, CELSR3, CRYBA2, PIN1, SPON1, TOP6BL, PSMF1, SLC25A23, LGALS3BP, OXT, FDPS, SPAG8,
AP2S1, SRY, PEX16, BAHD1, SCAMP2, BAX, FAM30A, SIGMAR1, CSNK2A1, GPR4, PPP2R2B, EXOC6B, BST2, FDXR, TMA7, SMG5, ZNF79, MGAT1, SH3BP2, KRT3, UBN1, TSEN34, DAG1, ISOC2, KLK8,
POLR2J, SCARB1, SYMPK, TMPRSS4, ATP13A2, SLC13A4, SSBP3, PNMA3, CPTP, LPCAT3, SSNA1, BBC3, UQCRC1, SERF2, LILRA4, PCYT2, TONSL, RALB, ARHGEF1, AURKAIP1, ZFAND3, APH1A, FBXO24, NTSR2, HSD17B4,
TOR1B, ITPR2, MSI1, MAP2K2, LOXL1, GIPR, IL10RB, HOXC13, PPP6R1, CD99, LZTS3, PRPH, PTTG1IP, PSME2, HLA-E, CHGA, EPPK1, ESRRA, WNT4, IFI30, LIN37, POLR2E, CAPN5, ZMAT5, CTSD,
BAK1, PRKACA, ARPC1B, NADSYN1, POPDC3, VAPB, SNPH, RNF31, TBC1D29P, SND1, ALAD, MFGE8, LNPEP, TESPA1, PHF7, LMBR1L, SH2D2A, PLD2, ITPK1, KCNAB2, RHOG, TLE4, CC2D1A, RPS6KA1, SIRT2,
SLC1A5, OSR2, EPHB6, PNOC, PSME1, DBP, CDC25B, EPN1, ANKRD53, MGAT3, DCUN1D2, CDKN2B, ATRN, FHOD3, ETHE1, WNT7A, CYP11A1, BAZ2A, CDKN1C, P2RX3, CLPB, LRCH4, RUNDC3A, DPEP3, PTPRS,
ACOT8, ULK1, SMARCD2, ADAR, MISP, NLRP2, RIMS3, PITPNM1, CDKN1A, ERF, COLQ, HABP4, MAB21L2, CSDC2, CDC37, IL15, WFS1, ASPHD1, NSG1, CNOT3, EMD, SHARPIN, HRAS, MAP1LC3C, PMVK,
NDST1, BCAT2, UBTD1, FABP2, ARHGAP28, GJA8, RBM42, HSPB3, NRDC, PML, CLPTM1, DDX25, SLC16A3, GPC1, SLC26A6, GOLGA2, WIZ, ZNF286A, SIX5, ACTB, NT5DC2, STRN4, ATXN3, PLAAT3, RPUSD2,
NAA10, SOX18, ERCC2, MYRF, ETFB, DHCR7, ZNF350, ASRGL1, ORMDL2, LIG1, ATG9A, KDM5C, ZC3H3, SAC3D1, TOMM40, OAS3

Gene set: BRD-K15620114
